# Down-regulated Soluble Proteins In Striatum Of 5 Wk R6/2 Mice PXD004973

Organism: Homo sapiens
Source: Enrichr library HDSigDB Human 2021
Set type: gene signatures collected for Huntington's disease research
Resource: https://www.hdinhd.org/

Genes (24):
BID, DLG1, DMAP1, EEF1D, EIF3C, EIF3CL, HRH3, ICMT, IFT25, IMMT, LMBRD1, MAGI1, MEIG1, MRPL24, MVK, NDUFB4, PCDHGC5, PDE7B, RHBDF1, TMEM41B, VTI1A, XRCC5, YIPF5, ZNF608
